Organism: Homo sapiens
Source: Harmonizome dataset LINCS L1000 CMAP CRISPR Knockout Consensus Signatures
Set type: gene perturbation
Association: gene-gene associations by differential expression of gene A following perturbation of gene B
Measurement: gene expression by L1000 assay

Increased expression (249):
RNF167, XIC, GPM6B, CXCL13, STK10, COG7, RAD23B, ANXA6, MMP12, GANAB, SLC5A6, TARP, ZNF652, CSTA, PRDX2, PBX1, XPO7, SMARCD2, ACP5, MAGEA3, IGFBP2, MPHOSPH8, DNAJC7, CCDC47, PTPRZ1,
TRAPPC3, PSMD3, COL4A5, CSRP3, MAN1C1, IMPDH2, ROBO1, DHTKD1, AKAP12, SORD, PRPF19, NUCKS1, OLFM4, PDAP1, NES, DLST, GPM6A, CXCL12, RCAN1, PRMT1, RARRES1, NRN1, COPS7A, ARL4A, LSM5,
WDR7, CHN1, DPYD, SFRP1, CBR3, EDNRB, JARID2, TMEM100, TMEM255A, TRMT2B, KAT7, LAMP3, PHB2, ACP3, NPIPB3, LYST, ELAPOR1, MAGI2, ITK, PDIA3, CAPZB, NID1, PRKAR1A, SEMA3C, ALDH9A1,
PCGF2, CLCA2, ECHDC2, ALCAM, TRIB2, COPA, IRS2, PHACTR4, BASP1, NR2F1, LARS1, PIP5K1A, IKBKE, HIRA, TBX3, NCKAP1L, CCNF, LTF, MPPED2, ACOT7, PRF1, NR2F2, FUS, TFAP2C, ZFYVE9,
MTHFD1, PDE4B, OSBPL10, KCNN4, MEPCE, PLAT, DET1, WDR82, CNR1, BCL6, TNC, MMP9, DIO2, CCL19, SLC22A4, KMO, PACSIN2, PTGES, SLC6A8, CCL18, MID1, SLC4A1, HDAC6, GRB7, TRIM29,
NEFH, AMZ2, LMNB1, KRT5, BCHE, RUNX3, COL7A1, ENO2, GREB1, EIF4B, MSX1, RSL1D1, IGF1, OLFM1, S100B, KRT13, SELL, DIAPH2, PCYOX1L, SMC1A, SHCBP1, CSRP2, ACP2, ZDHHC6, PIR,
ADARB1, MTMR4, TUBB2A, G6PD, RBM23, TNFAIP2, MAVS, RNF144A, DRC9, ADGRA2, FTO, CD40, RBM8A, DSTYK, AOX1, C1orf115, RETREG3, AQP9, ZKSCAN1, EDNRA, GOLGA8A, LYPD3, PTCH1, AQP3, FGR,
FBL, B3GNT1, SLC25A6, TNKS2, SNCAIP, CLIC2, COCH, SEMA4C, ADAM12, LINC00623, NDRG3, NLGN4X, SOBP, SEPTIN9, ST6GALNAC2, TCN1, SIDT2, CLASRP, ZNF337, SLC6A15, TMT1A, GYPC, ADAM19, XK, MAGEA12,
ALDH1A2, CH25H, LRCH3, TYRP1, GSDME, SRSF1, MLANA, ZNF266, CHRDL1, RNF187, ABCG2, FABP7, BTN3A2, HLA-DOB, TRIM58, RFC2, PITPNC1, DCPS, AMMECR1, OCRL, FZD3, WFDC1, TMEM45A, PIK3CD, SRPRA,
SLC15A2, CRABP1, PBX3, JADE1, TATDN2, ENTPD1, MAFB, HNMT, PIK3C2B, SLC39A1, PGAP3, FBXL12, CHD9, PRKCA, RRM1, PIP, COL4A6, STON1, FKBP10, PHC1, CDC20, SNCA, TRIM14, FLNA

Decreased expression (249):
MAP7, TM4SF1, RPS4Y1, F2RL1, CTSZ, INHBA, MYO6, CD9, SPINK1, PLAAT3, HSPA1A, SLC38A1, FST, ATF3, BGN, SH3TC1, KRT19, TPSAB1, VTCN1, CHAC1, FN1, EMP1, TPD52L1, BMP2, LGALS4,
NINJ2, HOPX, ANXA4, CNPY3, ASPN, PLK2, EPS8L2, DYNLL1, AMDHD2, POSTN, H1-2, FTH1, CA2, CPB1, COMP, AKR1C3, MALL, IPO13, H2AC6, STC2, RNF128, FXYD2, NNMT, CKS2, TFPI2,
ELN, PTP4A3, RGCC, ARHGAP29, CRIP1, CTSV, EVI2A, KLK5, QPCT, NAMPT, HPN, CD55, THBS4, TMEM126B, GOLT1B, GPX3, HEBP2, POLR2D, AOC1, PERP, MMP1, AREG, AHR, AK1, PLAAT4,
ABCC3, TFF2, HTRA1, IFIT1, CXCL2, DPP4, FGG, THBS2, LAMP5, MGLL, RBM47, GADD45A, BEX4, SIK1, CCN2, SPINK2, DAPK1, GRK2, PRSS3, BTF3P11, EIF1AY, EFNA1, GSTM3, GLRX, PGGHG,
MRPL13, CLIC5, NECTIN3, JUP, SCGB2A1, KDM5D, LCN2, PDZK1, NRIP3, LRRC15, PTP4A1, ANGPTL4, DDX21, ZDHHC11, S100A10, ISG15, PKP2, GULP1, FBXO2, SIRT3, LGR4, CDKN1A, MAN2A1, SKIC2, CYBA,
PTK2B, EPCAM, DOCK9, STEAP1, TUBA4A, NPY, DHCR24, TMEM70, KRT16, P3H2, MARCKSL1, CDA, KRAS, GOT1, CRYAB, PDCD10, LEPROT, TTC39A, ACSL4, SPINT1, GTF2A2, APOA2, CYB5A, FLNB, MGAT4B,
CXCL8, INHBB, PCLAF, RIDA, CCNG2, PSMA6, LSR, ALDH1A1, AMIGO2, FGB, GATA6, PXDN, MICAL2, TXNDC9, WTAP, COL5A2, CTNND1, CLEC2B, DSTN, TIMP3, IFI6, DUSP6, BID, DNAJB2, GNG11,
NID2, E2F2, AAMDC, RAB25, MYRF, CLDN1, SCGB1D2, CRYZ, AHSG, SDC4, FOLR1, SLC38A2, TOB1, MPC2, LMNA, UBE2L6, RAB40B, PTS, CHI3L1, MIR22HG, SNAP25, AKR1C2, CST6, KLF6, H2BC12,
ADAM9, HSD17B2, MLLT3, CTSE, AKR1C1, PHACTR2, GPR37, TNFAIP6, MRPS30, RHOD, COX7A2, SEMA3B, AFP, ELOC, ALB, SCGN, CAPZA2, CDK7, RIT1, MDK, ZNF281, G0S2, ICAM2, PTTG1IP, EPB41L4B,
MCM2, POLR2L, CILP, HSPG2, NTM, AGT, SELENOW, MYC, TSPAN13, ADM, GAB2, TESC, RAMP1, PLS1, LDOC1, IER5, TMBIM1, VNN1, LAMB1, MSLN, TIPARP, ST14, LMO3, SLC3A1

Set: APOBEC3H
Link: https://ncbi.nlm.nih.gov/gene/164668
